Organism: Homo sapiens
Source: Enrichr library LINCS L1000 Chem Pert
Set type: genes differentially expressed after treatment with a drug or compound
Resource: https://clue.io/

Up-regulated or higher (51):
- ABL1 (ABL proto-oncogene 1, non-receptor tyrosine kinase)
- ACSL5 (acyl-CoA synthetase long chain family member 5)
- ADH5 (alcohol dehydrogenase 5 (class III), chi polypeptide)
- AKT1 (AKT serine/threonine kinase 1)
- ALDH3A2 (aldehyde dehydrogenase 3 family member A2)
- ALDH3B1 (aldehyde dehydrogenase 3 family member B1)
- AOX1 (aldehyde oxidase 1)
- APOE (apolipoprotein E)
- ARHGAP28 (Rho GTPase activating protein 28)
- ARHGAP33 (Rho GTPase activating protein 33)
- ARHGAP35 (Rho GTPase activating protein 35)
- ARL6IP4 (ARF like GTPase 6 interacting protein 4)
- ATRX (ATRX chromatin remodeler)
- BATF (basic leucine zipper ATF-like transcription factor)
- BTBD7 (BTB domain containing 7)
- CA12 (carbonic anhydrase 12)
- CACYBP (calcyclin binding protein)
- CBFA2T2 (CBFA2/RUNX1 partner transcriptional co-repressor 2)
- CBLL1 (Cbl proto-oncogene like 1)
- CDC25B (cell division cycle 25B)
- CDK2 (cyclin dependent kinase 2)
- CDKN2D (cyclin dependent kinase inhibitor 2D)
- CDS2 (CDP-diacylglycerol synthase 2)
- CHCHD7 (coiled-coil-helix-coiled-coil-helix domain containing 7)
- CHMP2B (charged multivesicular body protein 2B)
- CHRDL1 (chordin like 1)
- CLCN7 (Cl-/H+ antiporter 7)
- CYB5B (cytochrome b5 type B)
- CYP2A7 (cytochrome P450 family 2 subfamily A member 7)
- DEPDC5 (DEP domain containing 5, GATOR1 subcomplex subunit)
- DNAJC9 (DnaJ heat shock protein family (Hsp40) member C9)
- DSG2 (desmoglein 2)
- DYRK1B (dual specificity tyrosine phosphorylation regulated kinase 1B)
- ETS2 (ETS proto-oncogene 2, transcription factor)
- GNB5 (G protein subunit beta 5)
- GOLGA1 (golgin A1)
- GULP1 (GULP PTB domain containing engulfment adaptor 1)
- ITGB5 (integrin subunit beta 5)
- ITGB6 (integrin subunit beta 6)
- KAT7 (lysine acetyltransferase 7)
- KHDRBS3 (KH RNA binding domain containing, signal transduction associated 3)
- MAGEB2 (MAGE family member B2)
- MSH6 (mutS homolog 6)
- NAXD (NAD(P)HX dehydratase)
- NOTCH1 (notch receptor 1)
- PROS1 (protein S)
- PRY (PTPN13 like Y-linked)
- RPL39L (ribosomal protein L39 like)
- SMNDC1 (survival motor neuron domain containing 1)
- SPP1 (secreted phosphoprotein 1)
- TENT4A (terminal nucleotidyltransferase 4A)

Down-regulated or lower (11):
ABR, ARHGAP25, BAG3, CDC16, DDX27, DOCK6, ESR1, ITCH, LAG3, NTRK2, WASHC3

Gene set: CPC001 VCAP 24H-rs 17053 hydrochloride-10.0
